Gene list: Pasireotide (acetate)_HS-578T
Species: Homo sapiens
Database: Harmonizome dataset Tahoe Therapeutics Tahoe 100M Perturbation Atlas
Description: Pasireotide (acetate) perturbation in HS-578T cell line (Tahoe Therapeutics)
Set type: drug perturbation
Association: gene-drug perturbation associations by differential expression of gene following drug perturbation
Measurement: gene expression by RNA-seq

Increased expression (100):
IGFBP3, NDRG1, VEGFA, SERPINE1, CDH13, COL6A3, SPOCK1, PLOD2, GBE1, GOLGB1, HIVEP2, MYH9, ASPH, DST, ASAP1, PPP1R15A, CADM1, MACF1, ZSWIM6, MYO10, EFNA5, JARID2, FNDC3B, PICALM, P4HB,
KCNMA1, TTC3, DOCK5, NALF1, DCBLD2, RND3, RUNX1, RPS6, HSPA9, ADAMTS6, EEF1A1, MSN, HDAC9, FNIP1, ANKRD11, CLMP, BRD2, BNIP3L, CALD1, ATXN1, BNIP3, MAGI2, FMNL2, EGFR, VMP1,
PDE10A, FBN1, STC2, BTBD9, ZCCHC7, TMF1, IMMP2L, PGM3, SFPQ, SLC38A2, ITPR1, COL5A1, TRIO, IGF2BP2, MTHFD2, PTPRG, EIF4G1, AKAP12, HERC4, CUX1, LPP, KTN1, HSP90AB1, SLC5A3, TPM3,
PDLIM5, SDC2, ASCC3, LAMC1, RPL3, PDIA6, PALM2AKAP2, JUN, ATF4, EXOC4, ARIH1, IQGAP1, CCNY, DOCK7, EEF1G, MTDH, NHS, ANO10, ITGA2, AGAP1, SFTPA2, PTK2, AKAP9, ETS1, COPA

Decreased expression (100):
FN1, HSPA5, COL1A1, GAPDH, CD44, MT2A, CXCL8, VIM, TM4SF1, TMSB10, LDHA, IER3, ICAM1, PARP14, TFPI, NAMPT, PTMA, POSTN, RPL35A, TGFBI, STC1, SLC39A14, CANX, STAT1, SPARC,
LOXL2, DPYSL3, ATP13A3, LMAN1, LTBP1, LOC112694756, SMAD3, ITGA5, TMSB4X, EIF1, RAD21, SERPINE2, HIF1A, PAPPA, LOX, KLF7, SRGN, COL1A2, ITGB1, FTL, HLA-B, ACTG1, PJA2, SPAG9, OSMR,
CAMTA1, CALM1, TPT1, RIPK2, ANXA2, TUBB, RACK1, CAVIN1, PABPC1, TNFRSF10B, ARL6IP1, TPM4, CALR, ACTN4, ZNF292, NFKBIZ, RPS24, KLF6, PXDN, FLNA, COL3A1, SLC7A2, KDM3A, NPEPPS, COL12A1,
SLC25A37, HNRNPA2B1, INHBA, RRBP1, RPL30, ARF1, P4HA2, RPL11, MX2, IRF2BP2, DPYD, CLIC4, LGALS1, SLC6A6, HDLBP, UQCRB, RPL7, TMEM123, FSTL1, MARCKS, MT1X, ARPC2, PLSCR1, RPL12, LMNA
